Cgh Liver Polya-Selected G88 G96 GSE98584 1
Mus musculus, Enrichr library RNAseq Automatic GEO Signatures Mouse

Study: GSE98584
Set type: genes differentially expressed between conditions of a GEO RNA-seq study

Up-regulated or higher (250):
Rnf11, Scamp1, Glyat, Tmem150a, Hsd3b2, Sult2a8, Ugt2b35, Osgin1, Gstm3, Ldhd, Mmp15, Mup11, Ugdh, Serpina9, Adam11, Ces1e, Gstm6, Ugt2b5, Sucnr1, Mup20, Fam25a, Slc15a5, Rbbp4, Nudt7, Cyp2c67,
Lama3, Mup9, Phospho1, Cyp2c50, Gm3052, Mif, Cyp2d9, Prpf6, Foxa3, Gpr146, 2810459M11Rik, Abcg5, Mug7-ps, Pllp, Alas2, Ugt1a6b, Snx29, Gsta2, Plcxd2, Akr1c19, Cmtm6, Mup14, Acsl1, Timm9, Ces2c,
Ces3b, Adh6-ps1, Ca14, Gclc, C8b, Mug1, Ppp1r10, Hsd17b12, Serpina3k, Pard3b, Glo1, Scp2, Comt, Stbd1, Inmt, Albfm1, Phyh, Mup-ps19, Cyp4a12a, Etfbkmt, Whamm, Apoa1, Il1rap, Serpina1c, Pyurf,
Nat8f5, Zfp445, Elovl3, Gm8893, Fam135a, Ahcy, Mup16, Tspan33, Sco2, Dpy19l3, Tcaim, Adck5, Col27a1, Cyp2f2, Acox2, Phlda1, Kctd15, C1qbp, Enpp3, Cspg5, Cyp4a12b, Gm43960, Mettl26, A630076J17Rik, Ftl1,
Me1, Gsr, Rrn3, Aox3, Kpna2, Ddc, Zfp966, Abcb10, Ca3, Cd300ld4, Cat, Lactb2, Cyp2u1, C9, Ttc39c, C8a, Gclm, Slco1a8, Ugt2b1, Ttr, Ugt2b38, Cyp7b1, Prok1, Srd5a1, Eps8l2,
Mup13, Ethe1, Sigmar1, Pxmp4, Aldoc, Adrb3, Ephx1, Nox4, Cyp3a11, Echdc2, Gapdhrt, Hao1, Ces3a, Mup3, Ssbp3, Mup2, Acsm5, Nat8, Abcg2, Ikbkg, Susd4, Phaf1, Gm17131, Trip4, Cela1,
Cyp21a1, Cyp4v3, Smad9, Mgst1, Gm7652, Abca8a, Serpina4-ps1, Cyp2c54, Gstm1, Klf9, Gtf2ird1, Pitx3, Slc17a8, Mcm10, Chpt1, Adh4, Mindy3, Serpina12, Mup10, Acsl4, Fmn2, Keg1, Xkr9, Ugt1a9, Adgrf1,
Degs1l, Zfp141, Pdilt, Arsa, Pnpla7, Selenbp2, Clec2h, Lpl, Cyp4a32, Ociad2, Grb10, Rcc2, Gm14421, Rab9b, Mup17, Onecut1, C6, Acsm2, Dpy19l1, Aldh1a1, F2r, Cmah, Slco2a1, Ihh, Slc22a30,
Stard4, Ephx2, Aox1, Blvrb, Slc22a28, Prkd3, Ces2a, Enpp2, Grhpr, Akr1c14, Tdo2, Klhl2, Uqcr10, Mup21, Fbxo21, Egfr, Nsd3, Mup5, Mup18, Arl6ip1, Mup19, Etnppl, Gsta1, Aadat, Dipk2a,
Gm14400, Hsd3b5, Gstp1, Tmt1a, Gstm4, Dmxl2, Pkdrej, Mup7, Mbd1, Cib3, Nrep, Mug3-ps, Carmil1, Slc7a2, Gm14403, Slc49a4, Gm17132, Chst3, Vcl, Ern1, Mug2, Adora1, Ces4a, Mup1, Slc26a4

Down-regulated or lower (250):
Csf1, Zfp862-ps, Cyp2c37, Prom2, Crip2, Cyp3a41a, Fgl1, Prtn3, Slc22a27, Cyp2b13, Prg4, Cp, Ptgds, Orm2, Sbk1, Ski, D130043K22Rik, Gm7694, Nptx1, Crat, Vps50, Iqsec1, Pla2g15, Bmper, Maob,
Ahr, Rida, 9030619P08Rik, Cyp2a22, Ucp2, Acnat2, C1qb, Atf6, Dnajc12, Rgs2, Mpc1, BC089597, Sdc3, Mbl2, Pnpla3, Gga2, Tm4sf4, Mmp14, Tln1, Prom1, Nrp2, Gm11847, Fcer1g, Kng1, Bche,
Vnn1, Stx18, Onecut2, Dap, Crybb3, Bsg, Mpc2, Fgr, Adgre1, Cd302, Acss3, Vsig4, Ctsc, Il7, Mup-ps10, Anxa2, Sult1d1, C030005K15Rik, Col15a1, Slc16a7, Sdc1, Mcf2l, Csf2rb, Idh2, Tmem98,
Nnmt, Ppp4r4, Hsd3b1, Mat1a, Mfsd2a, Rcan2, Apoa4, Fcna, Ascl1, A1bg, Fam107b, Mvd, Aldh3a2, Nav2, Cyp3a63-ps, Serpina10, Kcnq3, Cyp2b9, Slc22a26, Echdc3, C1qa, Rdh9, As3mt, Ccl9, Il18bp,
Akt1, Cd36, Nipal1, Cyp2a5, A2m, Stat5a, Cyp2c39, Gbp6, BC029214, Adgre5, Cyp2c40, Gbp9, Peg3, Dhrs7, Hexb, Tbc1d16, Acot3, G6pdx, Serpina6, Creb3l2, Nr5a2, Cers6, Itgb2, Srp54a, Stat3,
Orm3, Lcn2, Nt5e, Aldh1b1, Slc13a3, C3, Spp2, Gimap8, Axl, Plin3, Pls3, P2ry4, Grn, Cyp17a1, Pxdc1, Dhrs7l, Tbc1d9, Clec4f, Cyp2a4, Fmo4, Kyat3, Lratd2, Itga4, Fn1, Camkk2,
Slc3a1, Fmo2, Plpp5, Cbr1, Lyz2, Slco1a4, Prlr, Tmem64, Hamp2, Apcs, Ugt1a5, Saa4, S100a10, Cyp2b10, Nckap1l, Myh9, Tspan9, Kng2, Fmo3, Wfdc21, Cyp3a44, Acot1, Esr1, Tmem97, Atp6v0d2,
Cavin2, Abcd2, Pkm, Gas6, Mki67, Niban1, Irgm1, Cux2, Ctsb, Tcn2, Slc4a4, Itih4, Sybu, Bnip5, Cwf19l1, Tapbp, Adcy1, Tgm2, Fut8, Smoc1, Akr1d1, Trim24, Prelid2, Slc16a5, Crp,
Gstt3, Lgalsl, Ankrd13a, Mmd, Mt1, Tnfrsf1a, Ugt2b37, Crls1, Snx7, Ttpa, Abhd2, Acot4, Samd9l, Tmsb4x, Uba7, Aldh3b3, F7, Fndc3b, Rtn4, Cyp39a1, Steap4, Rab30, Amigo2, Ostc, Slc16a6,
Klf6, Ugt1a1, Abcb1a, Cd5l, C1qc, Txndc11, Cyp2c38, Lgmn, Parp10, Aldh1a7, Cyth4, Dio1, Itga6, Trpm2, Hao2, Rims4, Sall1, Eci3, Slc41a2, Rnase4, Nedd9, Sult1a1, Papss2, Cyp2c69, Fmo1
